Set: CPC006 RMUGS 6H-nf-kb activation inhibitor ii, jsh-23-6.0
Species: Homo sapiens
Database: Enrichr library LINCS L1000 Chem Pert
Set type: genes differentially expressed after treatment with a drug or compound
Resource: https://clue.io/

Up-regulated or higher (52):
- CNOT8 (CCR4-NOT transcription complex subunit 8)
- EML3 (EMAP like 3)
- INVS (inversin)
- APOOL (apolipoprotein O like)
- RNF34 (ring finger protein 34)
- RPL39L (ribosomal protein L39 like)
- ADH5 (alcohol dehydrogenase 5 (class III), chi polypeptide)
- AURKA (aurora kinase A)
- AKR1C1 (aldo-keto reductase family 1 member C1)
- ARHGAP28 (Rho GTPase activating protein 28)
- CEP104 (centrosomal protein 104)
- UBE2C (ubiquitin conjugating enzyme E2 C)
- PTK2B (protein tyrosine kinase 2 beta)
- AMZ2 (archaelysin family metallopeptidase 2)
- ZNF839 (zinc finger protein 839)
- CHAF1B (chromatin assembly factor 1 subunit B)
- CLPP (caseinolytic mitochondrial matrix peptidase proteolytic subunit)
- NR0B2 (nuclear receptor subfamily 0 group B member 2)
- ATG4B (autophagy related 4B cysteine peptidase)
- XK (X-linked Kx blood group antigen, Kell and VPS13A binding protein)
- PHGDH (phosphoglycerate dehydrogenase)
- LAGE3 (L antigen family member 3)
- ZNF84 (zinc finger protein 84)
- ERG (ETS transcription factor ERG)
- AASS (aminoadipate-semialdehyde synthase)
- ESR1 (estrogen receptor 1)
- ZNRF4 (zinc and ring finger 4)
- ELF5 (E74 like ETS transcription factor 5)
- STUB1 (STIP1 homology and U-box containing protein 1)
- CHTOP (chromatin target of PRMT1)
- ZZEF1 (zinc finger ZZ-type and EF-hand domain containing 1)
- PNLIPRP2 (pancreatic lipase related protein 2 (gene/pseudogene))
- RARB (retinoic acid receptor beta)
- DTL (denticleless E3 ubiquitin protein ligase adapter)
- ZZZ3 (zinc finger ZZ-type containing 3)
- BBX (BBX high mobility group box domain containing)
- CA12 (carbonic anhydrase 12)
- DMAC2 (distal membrane arm assembly component 2)
- HFE (homeostatic iron regulator)
- ANXA11 (annexin A11)
- AP2S1 (adaptor related protein complex 2 subunit sigma 1)
- ARHGAP25 (Rho GTPase activating protein 25)
- ANKRD36BP2 (ankyrin repeat domain 36B pseudogene 2)
- ANXA2P1 (annexin A2 pseudogene 1)
- FNBP1 (formin binding protein 1)
- NR0B1 (nuclear receptor subfamily 0 group B member 1)
- CNOT3 (CCR4-NOT transcription complex subunit 3)
- ALDOB (aldolase, fructose-bisphosphate B)
- DBH (dopamine beta-hydroxylase)
- RGS9 (regulator of G protein signaling 9)
- AMT (aminomethyltransferase)
- KLHL35 (kelch like family member 35)

Down-regulated or lower (35):
- AARSD1 (alanyl-tRNA synthetase domain containing 1)
- APMAP (adipocyte plasma membrane associated protein)
- ATP2B3 (ATPase plasma membrane Ca2+ transporting 3)
- CAPG (capping actin protein, gelsolin like)
- CARMIL1 (capping protein regulator and myosin 1 linker 1)
- CD40 (CD40 molecule)
- CD63 (CD63 molecule)
- CDC25A (cell division cycle 25A)
- CDH3 (cadherin 3)
- CEP68 (centrosomal protein 68)
- CLDN18 (claudin 18)
- CLN3 (CLN3 lysosomal/endosomal transmembrane protein, battenin)
- CLU (clusterin)
- COX7C (cytochrome c oxidase subunit 7C)
- CPA2 (carboxypeptidase A2)
- CTSE (cathepsin E)
- ENDOU (endonuclease, poly(U) specific)
- EYA2 (EYA transcriptional coactivator and phosphatase 2)
- FFAR2 (free fatty acid receptor 2)
- FZR1 (fizzy and cell division cycle 20 related 1)
- HBS1L (HBS1 like translational GTPase)
- HLA-DRA (major histocompatibility complex, class II, DR alpha)
- IDH3B (isocitrate dehydrogenase (NAD(+)) 3 non-catalytic subunit beta)
- KCNA3 (potassium voltage-gated channel subfamily A member 3)
- LHCGR (luteinizing hormone/choriogonadotropin receptor)
- MIA2 (MIA SH3 domain ER export factor 2)
- NPAS2 (neuronal PAS domain protein 2)
- NQO2 (N-ribosyldihydronicotinamide:quinone dehydrogenase 2)
- PPP2R5D (protein phosphatase 2 regulatory subunit B'delta)
- PUS7L (pseudouridine synthase 7 like)
- SORBS3 (sorbin and SH3 domain containing 3)
- SPAG7 (sperm associated antigen 7)
- SYNRG (synergin gamma)
- TCF20 (transcription factor 20)
- TMEM230 (transmembrane protein 230)
